Organism: Homo sapiens
Source: Harmonizome dataset Tahoe Therapeutics Tahoe 100M Perturbation Atlas
Set type: drug perturbation
Association: gene-drug perturbation associations by differential expression of gene following drug perturbation
Measurement: gene expression by RNA-seq

Increased expression (100):
- GAPDH (glyceraldehyde-3-phosphate dehydrogenase)
- FTH1 (ferritin heavy chain 1)
- TGFBI (transforming growth factor beta induced)
- ERRFI1 (ERBB receptor feedback inhibitor 1)
- NAMPT (nicotinamide phosphoribosyltransferase)
- POLR2A (RNA polymerase II subunit A)
- TLN1 (talin 1)
- AKAP12 (A-kinase anchoring protein 12)
- CXCL8 (C-X-C motif chemokine ligand 8)
- RPS6 (ribosomal protein S6)
- ITGA2 (integrin subunit alpha 2)
- CENPF (centromere protein F)
- IL6 (interleukin 6)
- HMGA2 (high mobility group AT-hook 2)
- PRRC2C (proline rich coiled-coil 2C)
- CD44 (CD44 molecule (IN blood group))
- MT2A (metallothionein 2A)
- RABGEF1 (RAB guanine nucleotide exchange factor 1)
- ECE1 (endothelin converting enzyme 1)
- COL5A1 (collagen type V alpha 1 chain)
- SLC25A37 (solute carrier family 25 member 37)
- SERPINE2 (serpin family E member 2)
- EXT1 (exostosin glycosyltransferase 1)
- TPT1 (tumor protein, translationally-controlled 1)
- LRRFIP1 (LRR binding FLII interacting protein 1)
- TPI1 (triosephosphate isomerase 1)
- LAMB3 (laminin subunit beta 3)
- SIPA1L1 (signal induced proliferation associated 1 like 1)
- FLNA (filamin A)
- ANKRD11 (ankyrin repeat domain 11)
- STC2 (stanniocalcin 2)
- RUNX1 (RUNX family transcription factor 1)
- ARID4B (AT-rich interaction domain 4B)
- HIPK2 (homeodomain interacting protein kinase 2)
- PHLDA1 (pleckstrin homology like domain family A member 1)
- PLAUR (plasminogen activator, urokinase receptor)
- RIN2 (Ras and Rab interactor 2)
- REST (RE1 silencing transcription factor)
- NCOR2 (nuclear receptor corepressor 2)
- BMPR2 (bone morphogenetic protein receptor type 2)
- EGR1 (early growth response 1)
- PPP1R15A (protein phosphatase 1 regulatory subunit 15A)
- CEMIP (cell migration inducing hyaluronidase 1)
- FGFR1 (fibroblast growth factor receptor 1)
- LOC102724023 (glutamine amidotransferase class 1 domain containing 3B)
- MCFD2 (multiple coagulation factor deficiency 2, ER cargo receptor complex subunit)
- HSP90AA1 (heat shock protein 90 alpha family class A member 1)
- NCOR1 (nuclear receptor corepressor 1)
- MYO9B (myosin IXB)
- RPS12 (ribosomal protein S12)
- ATP2B1 (ATPase plasma membrane Ca2+ transporting 1)
- ETS1 (ETS proto-oncogene 1, transcription factor)
- CALR (calreticulin)
- COL7A1 (collagen type VII alpha 1 chain)
- EREG (epiregulin)
- PTK2 (protein tyrosine kinase 2)
- EHBP1 (EH domain binding protein 1)
- TMEM165 (transmembrane protein 165)
- IMMP2L (inner mitochondrial membrane peptidase subunit 2)
- ADNP (activity dependent neuroprotector homeobox)
- YBX1 (Y-box binding protein 1)
- CTSA (cathepsin A)
- BPTF (bromodomain PHD finger transcription factor)
- MAP1B (microtubule associated protein 1B)
- CEMIP2 (cell migration inducing hyaluronidase 2)
- TNFAIP3 (TNF alpha induced protein 3)
- FBXL7 (F-box and leucine rich repeat protein 7)
- DIP2B (DIP2 acetate--CoA ligase B (putative))
- SRPK2 (SRSF protein kinase 2)
- MPRIP (myosin phosphatase Rho interacting protein)
- ASH1L (ASH1 like histone lysine methyltransferase)
- JUN (Jun proto-oncogene, AP-1 transcription factor subunit)
- WNK1 (WNK lysine deficient protein kinase 1)
- RNF213 (ring finger protein 213)
- SMAD3 (SMAD family member 3)
- BAZ1B (bromodomain adjacent to zinc finger domain 1B)
- MKI67 (marker of proliferation Ki-67)
- SYAP1 (synapse associated protein 1)
- TET2 (tet methylcytosine dioxygenase 2)
- VEGFC (vascular endothelial growth factor C)
- GALNT18 (polypeptide N-acetylgalactosaminyltransferase 18)
- DLGAP4 (DLG associated protein 4)
- NAA15 (N-alpha-acetyltransferase 15, NatA auxiliary subunit)
- NCOA6 (nuclear receptor coactivator 6)
- RALGAPA2 (Ral GTPase activating protein catalytic subunit alpha 2)
- AMPD3 (adenosine monophosphate deaminase 3)
- DNAJA1 (DnaJ heat shock protein family (Hsp40) member A1)
- KPNA4 (karyopherin subunit alpha 4)
- FAM13A (family with sequence similarity 13 member A)
- RPL37A (ribosomal protein L37a)
- TRIOBP (TRIO and F-actin binding protein)
- HSPA8 (heat shock protein family A (Hsp70) member 8)
- RPS2 (ribosomal protein S2)
- SLC25A51 (solute carrier family 25 member 51)
- BAZ2A (bromodomain adjacent to zinc finger domain 2A)
- LAMC1 (laminin subunit gamma 1)
- CA12 (carbonic anhydrase 12)
- CLEC16A (C-type lectin domain containing 16A)
- SLPI (secretory leukocyte peptidase inhibitor)
- EPAS1 (endothelial PAS domain protein 1)

Decreased expression (100):
- COL6A3 (collagen type VI alpha 3 chain)
- IGFBP3 (insulin like growth factor binding protein 3)
- HSP90B1 (heat shock protein 90 beta family member 1)
- SPARC (secreted protein acidic and cysteine rich)
- CDH13 (cadherin 13)
- TMSB10 (thymosin beta 10)
- LMAN1 (lectin, mannose binding 1)
- MYOF (myoferlin)
- COL1A2 (collagen type I alpha 2 chain)
- HDLBP (high density lipoprotein binding protein)
- TENT5A (terminal nucleotidyltransferase 5A)
- GFPT1 (glutamine--fructose-6-phosphate transaminase 1)
- CALU (calumenin)
- HSPA5 (heat shock protein family A (Hsp70) member 5)
- ELL2 (elongation factor for RNA polymerase II 2)
- COL1A1 (collagen type I alpha 1 chain)
- GBE1 (1,4-alpha-glucan branching enzyme 1)
- ITGB1 (integrin subunit beta 1)
- TRIO (trio Rho guanine nucleotide exchange factor)
- SEC31A (SEC31 homolog A, COPII component)
- PRRC1 (proline rich coiled-coil 1)
- HNRNPA2B1 (heterogeneous nuclear ribonucleoprotein A2/B1)
- LDHA (lactate dehydrogenase A)
- NAV1 (neuron navigator 1)
- FN1 (fibronectin 1)
- PRSS23 (serine protease 23)
- SEC24D (SEC24 homolog D, COPII component)
- ANKRD17 (ankyrin repeat domain 17)
- PTGES2 (prostaglandin E synthase 2)
- VCL (vinculin)
- COPA (coat protein complex I subunit alpha)
- ANXA2 (annexin A2)
- SOD2 (superoxide dismutase 2)
- P4HA1 (prolyl 4-hydroxylase subunit alpha 1)
- CANX (calnexin)
- PTMA (prothymosin alpha)
- COG5 (component of oligomeric golgi complex 5)
- ERO1A (endoplasmic reticulum oxidoreductase 1 alpha)
- AHNAK (AHNAK nucleoprotein)
- MMAB (metabolism of cobalamin associated B)
- KCNMA1 (potassium calcium-activated channel subfamily M alpha 1)
- SCD (stearoyl-CoA desaturase)
- RAB1A (RAB1A, member RAS oncogene family)
- F3 (coagulation factor III, tissue factor)
- ESYT2 (extended synaptotagmin 2)
- MARCKS (myristoylated alanine rich protein kinase C substrate)
- COL5A2 (collagen type V alpha 2 chain)
- RHEB (Ras homolog, mTORC1 binding)
- ACTG1 (actin gamma 1)
- P4HA2 (prolyl 4-hydroxylase subunit alpha 2)
- SEMA5A (semaphorin 5A)
- ZSWIM6 (zinc finger SWIM-type containing 6)
- OGA (O-GlcNAcase)
- BIRC6 (baculoviral IAP repeat containing 6)
- PDIA3 (protein disulfide isomerase family A member 3)
- VIM (vimentin)
- VDAC1 (voltage dependent anion channel 1)
- CAV1 (caveolin 1)
- ZNF292 (zinc finger protein 292)
- PDIA4 (protein disulfide isomerase family A member 4)
- CD109 (CD109 molecule)
- MORF4L2 (mortality factor 4 like 2)
- HLA-C (major histocompatibility complex, class I, C)
- LIMS1 (LIM zinc finger domain containing 1)
- SRP54 (signal recognition particle 54)
- HYCC1 (hyccin PI4KA lipid kinase complex subunit 1)
- PSD3 (pleckstrin and Sec7 domain containing 3)
- RBM39 (RNA binding motif protein 39)
- HELZ (helicase with zinc finger)
- ITGA5 (integrin subunit alpha 5)
- ANKIB1 (ankyrin repeat and IBR domain containing 1)
- LOXL2 (lysyl oxidase like 2)
- MED13L (mediator complex subunit 13L)
- SCFD2 (sec1 family domain containing 2)
- GARS1 (glycyl-tRNA synthetase 1)
- BSG (basigin (Ok blood group))
- GNB1 (G protein subunit beta 1)
- PAFAH1B1 (platelet activating factor acetylhydrolase 1b regulatory subunit 1)
- SDC4 (syndecan 4)
- NABP1 (nucleic acid binding protein 1)
- IBTK (inhibitor of Bruton tyrosine kinase)
- LOC112694756 (uncharaterized LOC112694756)
- COL4A2 (collagen type IV alpha 2 chain)
- PJA2 (praja ring finger ubiquitin ligase 2)
- LGALS3 (galectin 3)
- MARCHF6 (membrane associated ring-CH-type finger 6)
- NALF1 (NALCN channel auxiliary factor 1)
- TFG (trafficking from ER to golgi regulator)
- MAP4K5 (mitogen-activated protein kinase kinase kinase kinase 5)
- COG6 (component of oligomeric golgi complex 6)
- TMED9 (transmembrane p24 trafficking protein 9)
- SLC41A2 (solute carrier family 41 member 2)
- HERPUD1 (homocysteine inducible ER protein with ubiquitin like domain 1)
- IARS1 (isoleucyl-tRNA synthetase 1)
- RSRC2 (arginine and serine rich coiled-coil 2)
- RAB10 (RAB10, member RAS oncogene family)
- TMEM41B (transmembrane protein 41B)
- HBP1 (HMG-box transcription factor 1)
- EDIL3 (EGF like and discoidin domains 3)
- SUCO (SUN domain containing ossification factor)

Gene list: Idarubicin (hydrochloride)_SW 1088
Idarubicin (hydrochloride) perturbation in SW 1088 cell line (Tahoe Therapeutics)
